Dacomitinib
Homo sapiens, Enrichr library LINCS L1000 Chem Pert Consensus Sigs

Set type: genes differentially expressed after treatment with a drug or compound
Resource: https://maayanlab.cloud/sigcom-lincs/#/Download

Up-regulated or higher (238):
ABCC4, ACAT2, ACO2, ADAMDEC1, ADI1, ADM, AGT, AHNAK2, AHSG, AK4, AKR7A3, ALDH1A1, ALDH2, ALDH3A1, ALDH6A1, AP1M2, APBB2, APOB, APOC1, AQP3, ARL8B, ARNT2, ARPP19, ASAH1, ASNS,
ASS1, ATF4, ATF5, ATP2A3, ATXN10, BCL7A, BEX3, BLVRB, BPIFA1, C1R, C1S, CA12, CAPN1, CBS, CBX3, CCDC47, CD2, CD3D, CD4, CDK2AP1, CEBPG, CFB, CHAC1, CHI3L1, CLGN,
CLU, COBLL1, COX7A2L, CRISP3, CRYAB, CTH, CTSD, CTTN, CXCL10, CXCL13, CXCL9, CYCS, CYP1B1, CYP51A1, DBI, DDIT3, DDIT4, DHCR24, DHCR7, DIPK1A, DNAJB1, DNM1L, DPP4, DSG2, DVL3,
E2F2, EBP, ECM1, ELOVL6, ENO2, EPB41L4B, EPHX1, ERG28, EXT1, FADS2, FAIM, FASN, FBXW2, FDPS, FGG, FOLR1, FST, FTH1, G6PD, GLUL, GNPDA1, GOT1, GPNMB, GRSF1, HACD2,
HDAC9, HDDC2, HERC6, HMGCR, HMGCS1, HMOX1, HNRNPA1, HSD17B7, HSPB1, IDH1, IDI1, IDO1, IFI44, IFI44L, IFIT1, IKZF1, IL18, IL1RN, IL2RG, IL7R, INSIG1, JCHAIN, KAZN, KRAS, KRT13,
LAMP3, LCN2, LMO4, LRRC8D, LSS, LTF, LY96, MAP1A, MAP3K5, MAP7, MAPK6, MFAP4, MID1IP1, MSMO1, MSRB1, MTHFD2, MUC1, MZB1, NEU1, NFATC3, NQO1, NRCAM, NREP, NSDHL, NUPR1,
NUSAP1, OPLAH, P4HTM, PCK2, PDIA3, PFN2, PGD, PGGHG, PHGDH, PHYH, PIR, PLAAT4, PLBD1, POU2AF1, PPARGC1A, PPIB, PPL, PPM1H, PPP1R3C, PRUNE2, PSAT1, PSMB8, PSMD10, PSPH, PYCR1,
QDPR, QPRT, RAD23B, RASGRP1, RCBTB2, REPIN1, RGS1, RNF167, RNF187, RRAGD, RTN3, SCD, SCO2, SDCBP, SEL1L3, SHMT1, SHMT2, SLC27A2, SLC31A1, SLC3A2, SLC6A8, SLC7A1, SLC7A11, SLC7A5, SLC7A7,
SLC7A8, SLCO1B3, SLCO4C1, SMAD1, SMCO4, SOD2, SQLE, SQSTM1, SRD5A1, SREBF1, SREBF2, ST6GALNAC2, STATH, STEAP3, STK38, SULT1C2, SUPV3L1, SYBU, SYNE2, TBC1D9, TDO2, TECR, TKT, TMEM97, TPD52L1,
TRAPPC3, TRIB3, TRIM29, TRIM37, TSC22D3, UGDH, VANGL1, VAT1, XAF1, XBP1, XPOT, ZCCHC2, ZNF91

Down-regulated or lower (248):
MT1H, ITGA2, FHL2, SERPINB6, DLK1, LPXN, SLC26A2, CEP170, CAB39, HBP1, CREM, SFRP1, SEMA3C, FN1, COTL1, SERPINB9, SYNM, FBN2, DUSP5, SERPINE2, MT1G, TLR4, SPP1, CD151, EGR2,
CSRP1, CST6, ISLR, SOX11, EGR3, KLK6, ITGB5, TSPAN5, ADAM19, TBX3, ADAMTS5, SYT1, SRGN, NT5DC2, GABRP, CD55, HEY1, SP110, JCAD, DPYSL3, LTBP3, COL9A3, NPTX2, IER3, CCND1,
MAGEH1, ECI2, HBEGF, KRT7, SCD5, ITIH5, G0S2, NUDT11, OLFM4, DUSP6, ITGA5, LAMP5, FGFR1, CSGALNACT2, ILK, SELENOP, LGALS1, MT1E, DST, CDH2, ALDH1A2, NLGN4X, SACS, GYPC, LAMC2,
SORL1, LPL, MSX1, DMD, SERPINA3, CTNNAL1, MCAM, PPARG, PRNP, STX1A, PLAUR, EIF5A, SPARC, WWTR1, RBP1, PNMA8A, NT5E, DLC1, MKNK1, MAOB, TFF3, UBE2S, MYCBP, RGS10, GREB1,
TFPI2, SERPINE1, MMP1, TGFBI, MATN2, DDX21, KRT18, SORBS1, HEY2, CHSY1, TUBB6, STAR, THBS1, TIMP3, EGR1, CYBA, CA2, RUBCNL, STMN1, SERPINA5, TLE4, STEAP1, PCNA, MIA, FIS1,
INHBA, LIF, SMOX, GLIPR1, BEX1, AMIGO2, WIF1, RELB, CAV2, PDLIM3, ANO1, DUSP4, CD200, RELN, SLC16A4, MYL9, FXYD5, HOXC6, FGF1, BTBD3, ALDH1A3, PTPRN2, PNKP, MT1M, PLAU,
KIF14, CDC42, EDN3, PTCH1, MGP, FOSB, PTGER3, LOXL2, ABCA8, SPRY4, MAPK13, SMTN, SH2B3, TNFSF10, AKAP12, STK17A, PLK3, MT1HL1, LAMA3, PLAT, AREG, PLCL1, PTPRE, TCN1, MACF1,
CDC20, FEZ1, OXTR, CLTB, COL4A2, FABP4, PUF60, MT1F, EMP1, CCN1, MALL, HOPX, ABCG2, ITM2C, IL6, NR4A2, SEMA3A, CSGALNACT1, HOXB2, TAC1, GNAS, F13A1, MCL1, PRAME, MPPED2,
AQP1, TGM2, IER5, ITGA3, INHBB, TPM2, LAMA4, CCN2, SPON1, AOC3, LSM5, ZNF516, GRK5, DKK3, JAM3, S100B, CDKN2C, PEG3, ELOVL2, FAM3C, RAMP1, RGS2, TPBG, TFPI, PFKFB3,
HPGD, RHOC, SRPX2, SPHK1, TSPAN13, DKK1, ADAM28, MSN, TIMP1, ITGA6, CAV1, LAMB3, AXL, ZNF83, CHRDL1, PMEPA1, ATP1A2, DIRAS3, FILIP1L, DLD, PDE4B, PHLDA1, TEX10
